Set: Cisplatin-0.5 mg/kg in Saline-Rat-Kidney-5d
Species: Rattus norvegicus
Database: Enrichr library DrugMatrix
Set type: genes differentially expressed in rat or human cells and tissues after a compound
Resource: https://ntp.niehs.nih.gov/drugmatrix/

Up-regulated or higher (304):
Aadat, Abcb6, Acaa1b, Acaa2, Acadl, Acads, Acadvl, Acox1, Acp5, Acsl3, Acsl4, Acsm2, Adam10, Adi1, Adora3, Adtrp, Akr1b1, Alad, Aldh3a2, Amacr, Ankrd13c, Anxa1, Anxa5, Arf4, Arf5,
Asxl1, Atp5mc2, Baat, Bckdk, Bpnt1, Bsg, C13h1orf115, Calm2, Calm3, Capn15, Capn7, Ccl6, Ccng1, Cd63, Cdc5l, Cdh1, Cdkn1a, Chkb, Churc1, Cib1, Cisd1, Clcnka, Clp1, Cltrn, Cnnm3,
Coa5, Copb2, Cox5a, Cpt1a, Cr1l, Crot, Ctbp1, Ctsh, Cubn, Cxcl11, Cxxc5, Cyb5a, Cyp2e1, Dapk1, Dcn, Ddc, Decr1, Dmgdh, Echdc1, Eef2, Ehhadh, Ei24, Eif4a1, Eif5, Emc3,
Enpep, Entpd4, Epcam, Ephx1, Ephx2, Eps8l2, Ezr, Faap24, Fcgrt, Fkbp1a, Foxa3, Fst, Ftcd, Fth1, Gadd45a, Gamt, Gars1, Gdf15, Ghdc, Gldc, Glod5, Glyatl2, Gnmt, Gpr21, Gpx2,
Grpel1, Guk1, Haao, Hacl1, Hadh, Hadhb, Hand1, Havcr1, Hfe, Hk1, Hmga2, Hnrnpa1, Hnrnpk, Hpgd, Hprt1, Hspa4, Hspa8, Hspb6, Ibsp, Id3, Igfbp5, Immt, Incenp, Inhbe, Ip6k1,
Itpr3, Jak3, Kdelr1, Klk1b3, Pnp, Kmt5b, Kti12, Larp4b, Ldha, Ldhal1, LOC100125365, Lrpap1, Lrpprc, Lzts2, Maf1, Manba, Map3k12, Map4k3, Mat2b, Mccc1, Mecom, Med25, Mgat3, Mgll, Mgmt,
Mgst1, Minpp1, Mmp2, Mogs, Mpst, Mrps5, Mrps7, Mtarc2, Nedd4, Nedd8, Nfe2l2, Nherf1, Nid2, Nit1, Nlgn2, Nomo1, Nptxr, Nr1h4, Nr3c1, Nudt21, Odc1, P4hb, Papss1, Pbld1, Pck1,
Pdia3, Pecr, Pgam1, Pgrmc1, Phlda3, Pip4k2c, Pitpnb, Pklr, Plat, Plau, Plcg1, Plk2, Plpp3, Pmpca, Pnrc2, Pola2, Pole4, Popdc2, Ppp1cc, Ppp3r1, Prps1, Prpsap2, Psma1, Psmb3, Psmb7,
Psmd11, Psmd6, Ptger3, PTHR1, Pttg1ip, Puf60, Rab11a, Rab11b, Rack1, Rap1gap, Rb1, Rbpms2, Retsat, RGD1564906, Rheb, Rnh1, Rnpep, Rpl10, Rpl10a, Rpl39, Rpl6, Rps15, Rps3a, Rps6, Rpsa,
Rufy3, S100a16, Sdcbp, Selenbp1, Septin4, Serp1, Serpini2, Sert1, Sf3b2, Sh2b1, Shisa5, Slc13a2, Slc22a12, Slc22a5, Slc25a10, Slc25a20, Slc25a25, Slc25a3, Slc27a2, Slc31a2, Slc34a2, Slc37a4, Slc38a2, Slc38a3, Slc3a1,
Slc44a4, Slc48a1, Slc4a11, Slc6a12, Slc6a18, Smad5, Snn, Snx5, Sostdc1, Spcs3, Spp1, Spp2, Srsf11, Srsf5, Ssna1, Stmn1, Suclg1, Sulf2, Sult1a1, Swi5, Tacr1, Tacstd2, Taldo1, Thada, Thap3,
Tmed2, Tmem150a, Tmem176a, Tmem178a, Tmem82, Tmlhe, Tnf, Tprg1l, Tpt1, Tspan12, Tspan8, Tst, Tuba1b, Tubb4b, Txnip, Ube2b, Ube2z, Ugdh, Umod, Vdac2, Vdr, Vnn1, Vps25, Vps51, Wls,
Wnk1, Wsb2, Ywhah, Zfp36l1

Down-regulated or lower (296):
Cxcl12, Eci3, Eps8, Dusp7, Paxx, Atp5f1a, Inpp5f, Tceal9, Mrps33, Tbca, Tbc1d14, Galnt11, Pcca, Ssr2, Selenof, Alb, Hsbp1, Prodh2, Fads1, Chmp5, Atp5mc3, Hspa5, Etnk1, Idh3g, Gstm1, Gsta3,
Abhd17c, Cndp1, Dcxr, Uqcc2, Sult1c2a, Mgat4b, Wdfy1, Rrp7a, Med20, Hexa, Calb1, Atp5pb, Flna, Igsf11, Dek, Fam120a, Cdip1, Ppp2cb, Dio1, Bri3, Tagln2, Rab5if, Mif, Ltap1, Pah,
Gnb1, Fem1b, Hmgn1, Ndufa5, Vegfa, Aspa, Ndufb8, Uqcrc2, Col4a1, Abhd14a, Osgin1, Tspan3, Cstb, Gstt3, Pcbp1, Crem, Slc22a18, Sat2, Ppp1ca, Kiaa1191, Sorbs1, Pdzk1ip1, Anapc11, Gsta2, Rapgef5,
Kmo, Mrpl53, Cfl1, Atp6ap2, LOC120101643, Kmt2b, Imp3, Ndufs7, Mpc1, Slc4a4, Wbp2, Atp5po, Ugp2, Aldh6a1, C5h1orf210, Galm, Anapc5, Mrps35, LOC103690178, Ehd1, Fmo3, Atp6v0e2, Serf2, Spsb1, Cops9,
Gclm, Kgd4, Comt, Ndufa3, Hp, Herpud1, Bmal1, Rpl23, Trak1, Nnt, Atp1b1, Alas2, Cox19, Stt3b, Eef1b2, LOC302085, RGD1561181, Ndufaf7, Cuta, Gatm, Pdcd7, Tmed9, Tsc22d3, Ipmk, Tbce,
Krt7, Ndufb5, Katnbl1, Ciao2a, Selenop, Psmd2, Tmem14c, Snx6, Crtap, Cotl1, Fbln5, Ggh, Tff3, St3gal6, Esd, Hao2, Ola1, Apoe, Rnls, Gpha2, Cx3cl1, Calml4, Txn1, Slc6a8, Xylb,
Ndufaf8, Atp5mf, Prxl2b, Stard7, Hspe1, Oxa1l, Irf2bpl, Psat1, Tsc22d1, Uap1l1, Ints14, Tgm2, Abhd14b, Tns1, Tsc22d4, Ldhb, Slc25a30, RGD1565157, Tmem252, Glul, Snw1, Atp1b3, Chchd3, Tagln, Samm50,
Col6a3, Tgoln2, Ceacam9, Rps17, Hibadh, Fahd2a, Gda, Ybx3, Fkbp5, Rnaset2, Bach1, Sdhb, Rin2, Gipc2, Cops6, Tln2, Psmb4, Zc3h15-ps3, Ammecr1l, Pabir1, Ahcy, Palm2akap2, Slc7a12, Mrpl27, Nat8f3,
Rpl29, Dus1l, Dpp7, Psph, Sdhd, Slc17a5, Nr0b2, Gclc, Slc7a7, Folr1, Csde1, Fam20c, Ppp1r12c, Gstp1, Slc22a1, Cul3, Ndufb10, Tpm2, Cisd2, Slc39a8, Mrfap1, Tmem183a, Acy1, Slc16a1, Atp5mc1,
Mrpl28, Pyroxd2, Rpl32, Tsku, Ndrg1, Tmem256, Trappc1, Mrpl16, Camk2n1, Aifm1, Fxyd2, Pgap6, Msrb1, Kcna2, Cox7b, Atp5f1c, Commd8, Trim35, Atrnl1, Ncbp1, Araf, Sptbn1, Cryab, Lyz2, Tomm20,
Echdc2, Ndufb7, Msmo1, Rhoa, Bkgd, Uqcrh, Ca2, Acat1, Slc25a33, Lactb2, Ccn2, Park7, Cd74, Col4a5, Pacc1, Afg1l, Pgk1, Eef1g, Arpc1a, Rbm39, Cryz, Ucp1, Auh, Defb1, Cycs,
Lamp1, Smpd1, LOC690109, Sod1, G6pc1, Akr7a3, Lgals3bp, Cpeb4, Klf9, Agxt2, Bag3, Sparc, Ccdc47, Rida, Arl2bp, Cmc1, Nrep, St3gal5, Micos10, Prph
